# KDM4E

Organism: Homo sapiens
Source: Harmonizome dataset LINCS L1000 CMAP CRISPR Knockout Consensus Signatures
Set type: gene perturbation
Association: gene-gene associations by differential expression of gene A following perturbation of gene B
Measurement: gene expression by L1000 assay

lysine demethylase 4E (NCBI Entrez Gene Database, 390245)

Increased expression (250):
IFI27, IFITM1, CCL5, GPM6B, STK10, TCIM, TGFBR3, TUBB6, FXYD3, SERPINA3, ABCA8, ADH1B, CASP10, AQP1, C3, GPX2, ALDH1A3, CLEC2B, IFIT1, ATF3, PPP1R13B, IFI6, FEZ1, TSPAN13, CXCL12,
RARRES1, CXCL14, MMP7, ISG15, GATA3, RNF167, PLIN2, DNAJC12, CDCA4, SLC26A2, NKG7, THBS2, AGTR1, SORBS1, TNFSF10, CADM1, IKBKE, PTHLH, LGALS3BP, AQP3, GPR171, MT1X, CXCL10, CRABP1, PLA2G2A,
CFB, MGP, MX2, FABP5, ITK, MT1F, NRN1, FABP4, SFRP1, APOD, CHEK2, MT1HL1, S100B, NUDT9, COL15A1, IL32, MT1E, CASP1, OAS1, AKAP12, OASL, COL6A2, CHRDL1, FOSB, FN1,
BIRC3, C1S, GEM, IL2RG, MX1, MOXD1, GZMB, PRF1, SRPX, FRZB, OLFM4, LPAR6, KYNU, CTSS, TAC1, MT1G, SP110, JCHAIN, FAR2, SLPI, IFI44L, LAMC2, CD8A, RSAD2, CLEC3B,
NPY1R, C1R, MT1H, ACP5, ACTG2, CD93, MT2A, ERLIN2, TKTL1, TYRP1, EIF5A, KLRB1, MIA, GZMA, FBLN5, SERPINF1, NPEPL1, CXCL5, ABCB1, EDNRB, TSPAN7, SCUBE2, TFPI, FCGBP, CTSK,
GPR65, CXCL6, LEFTY1, MCOLN1, PLTP, TBX3, DMBT1, GCH1, SPARC, DHRS9, LAMA4, FABP1, RGS1, IL2RB, MTUS1, ITGAE, CXCL8, ADAMTS1, HSD17B2, C7, PRR5, DCHS1, TNFAIP3, IFIT3, ADD3,
ISG20, TARP, OSTM1, AOC3, CD69, DNMT3B, MYO1C, IGF1, IFI44, UGT2B28, PSMB9, LAMA3, PTPRN2, CFI, RNF128, COQ8A, SAT1, PTGS2, CD3D, HSPB8, DUSP5, MFAP4, LANCL1, OAT, SERPINB2,
RPS4Y1, MMD, CTSW, ARHGAP15, PRR5L, GZMK, CEACAM7, PDZRN3, MCUR1, LGALS1, DLX2, FGFBP1, IL1RN, MAN1C1, ZG16, CDH1, A2M, TTC19, GPRC5A, HIBCH, CD36, PSMD10, SNAI2, PIP, ADGRG6,
COL14A1, GABARAPL1, JARID2, PLN, HERC5, GPR137B, KRT5, OAS2, CREM, ICAM2, GNLY, ITIH5, DDX60, GZMH, IL13RA2, HBB, LPXN, CYBA, AKR1B10, IL1A, ABCG2, AMACR, GAS7, PRSS3, CBR3,
ARL14, RELN, LCP1, TNXB, CSTA, DDIT3, BDH2, XAF1, DCPH1, PLAT, F2RL1, DNAJB1, MREG, BTN3A1, IL18RAP, RIGI, GGH, SACS, ERAP2, ADH1C, FGF13, FGB, ID2, IFIT2, THBD

Decreased expression (250):
SSBP2, CHAC1, GOLM1, CHI3L1, ACSL1, HMGB2, XIC, MNDA, PEG10, P3H2, SLC7A11, WASHC4, RGCC, TIMM22, SCD, USP7, ZBTB18, NUSAP1, KDM3A, TBL1X, CTSZ, BLNK, MAP7, PITX1, AUTS2,
ASNS, H1-0, EMX2, SYT17, ZFP36L1, CIT, PDGFC, WDR7, NFATC3, LSS, SLC38A1, PLPP3, MET, INHBB, CCP110, ALCAM, SH3BP4, PCDH9, ANPEP, TXLNA, REEP1, CIAO3, VEGFA, POU2AF1, PTN,
NACC2, PTPRE, F13A1, MSMO1, PPP1R3C, MS4A3, TMSB15A, CD52, MGAT4B, ALOX5, ATP6V1D, DPYD, WASF1, PLOD2, SCGB1D2, NAV2, DDAH1, ZNF395, UXT, PRPF4, PTK2, DHCR7, ANXA3, CBX5, PKM,
STK39, TCL1A, SH3GL3, WLS, LRRC15, CBX6, SH3GLB2, HOXB6, YBX3, BDNF, ZBTB16, NINJ2, GAB2, ACAT2, GARS1, PXDN, MAP3K5, MID1IP1, IFT122, EIF6, SLC7A1, CLCN4, AMOTL2, RTN3, FDPS,
SULT1C2, CAV2, CRLF1, LOX, SREBF2, TAL1, HBD, SOX9, ARNT2, SQLE, SAC3D1, SHMT2, TOR4A, PSMD5, CA2, EPHX1, AZU1, PLK2, CYFIP2, CPSF1, CD79B, ANP32B, GRK2, SLC1A1, GPR37,
SLC4A2, DHCR24, ELANE, SLC37A4, FOLR1, TUBB4B, PFKM, ARG2, FPR1, SLC1A3, TMEM39B, ABCC3, NPR3, BRINP1, FADS1, TRIM28, NPTX2, MGAM, HAPLN1, LRIG1, TYMS, FAM13A, SLC2A1, IFT57, LGR4,
ADCY2, GBE1, SLC1A5, MAP1A, CPE, COL11A1, PUF60, GPSM2, HPN, BASP1, HHEX, RBM15B, SLBP, NELL1, PPP1R14B, PAX5, PDE8B, SNX13, MTMR3, BCAT2, TAOK3, BRD3OS, SCGB2A1, CHST2, PAK3,
SGMS1, LMNB2, SHISAL1, CDK14, CNN3, MIOS, DDR2, SMARCA1, FOCAD, INSR, ARID1A, TNNT1, NMU, DGS2, PTMS, DNMT1, GAL3ST1, TARS1, NNT, ESM1, CHRM3, RAB25, TLN2, FIS1, RNASE2,
GTSE1, DIRAS3, PRRC2B, EFEMP1, CDT1, MBOAT7, HDGF, DOCK9, PDXDC1, JCAD, PLXNB2, CIZ1, UBE2S, RBX1, ORAI2, C2CD2, PGD, UNC119B, CDH11, PPP3CA, COL5A1, GPR17, ENO2, SPTAN1, AP2S1,
ATP6V0A4, DEPP1, EIF3B, GPX1, TFRC, DPYSL2, TBL1XR1, VPREB3, MYH9, ZNF580, CRISP3, ABCB6, ENPP2, TUBB3, SSRP1, LIMCH1, GULP1, PIEZO1, CCNG2, CDC25B, TSPAN5, FBXL2, PODXL, TSC1, HDAC4

Link: https://ncbi.nlm.nih.gov/gene/390245
